CPC005 HT29 24H-quinacrine dihydrochloride dihydrate-10.0
Homo sapiens, Enrichr library LINCS L1000 Chem Pert

Set type: genes differentially expressed after treatment with a drug or compound
Resource: https://clue.io/

Up-regulated or higher (179):
RTN3, DDB1, SLC30A10, PRDM9, DNAJB2, KRT5, HUNK, CALU, TM9SF2, ALDH3A1, DCAF11, ITCH, TAFAZZIN, NOS2, RAB3GAP1, LOC145678, PKLR, IL12A, SYTL2, RNASEH2A, SLC38A7, DTX2, HSPG2, PLXDC1, DOCK6,
SRPK3, DNMT1, OGT, PCCB, PRDM5, KCNA3, IQGAP1, INPP5B, CLCNKB, CROCCP3, PIP4K2A, PRDX2, ITPK1, DTL, NELFCD, ITGB4, SLC3A2, LOXL2, SPPL2B, IFNGR1, KAZALD1, ARHGAP19, CD40, ZNF93, PRPF18,
EXT1, HDC, PATJ, RFX1, TBC1D1, ADCY2, AASS, NTRK2, ANK2, YTHDF2, ACSF2, KDM4A, JUN, GSAP, ITIH4, MAB21L1, SLC22A1, PPAN, MTCL1, MAPRE3, KRT4, IL16, LOC100508797, TJAP1, NOTCH2,
PTGES, KIF22, TGM2, NOX4, CEP76, PLXNA1, MARS1, DICER1, TCP10L, PHC1, DDX31, NR0B2, NAP1L1, KERA, ASB4, KCNJ12, GABRR2, NR0B1, ADRA1A, DTNA, KCNJ5, OCEL1, PRKCI, TMEM97, KCNK15,
WASHC3, WWOX, NPTN, COLGALT2, DDX28, HSPA1L, BTF3P11, WSB1, APMAP, RIMS2, PLSCR2, KNL1, IGFALS, CCND2, GTPBP8, TAF4, HACL2, PIP, FEN1, GNA15, ITGA2B, LAMP2, PARD3, LILRB3, ALG12,
HNRNPA3, KDM6A, NFKBIB, NRP1, HAVCR1, COPS8, CSF2RA, PAX4, HMGA2, INTS9, SERPINB3, FGFR4, INO80B, PLP1, TANK, ATP6V0A1, ESR1, ACAA2, COPS7B, ACBD3, RFPL2, AAGAB, TG, LAMA1, LDB3,
SLC29A1, PLXNB2, OAT, COPZ1, PLEKHA6, ASMTL, SNHG20, PTPN21, MRFAP1L1, CNMD, ARHGAP22, IGF2R, ZNF407, TCF21, HUS1, COCH, PTMA, ZRSR2, NOX1, NR4A2, KAT8, THY1, CPD, IPO7, TM2D1,
PIH1D1, PRDM4, PTPRJ, IFI44L

Down-regulated or lower (119):
AKR1C1, NR1I2, HES1, ZMIZ1, DRD5, AOAH, CDKN2A, CIAO3, IGFBP1, CPN1, ADK, ARHGEF7, DHTKD1, CACNB1, SGCB, CEP83, FOS, FAM114A2, CA5BP1, ADGRB3, ICAM3, GABRA4, TP53BP1, BRCA2, PMAIP1,
BCAT1, NTRK2, ARL6IP4, ASGR2, CALM1, APOC4, RAB27A, DNAAF2, RHOV, BTG3, HDAC6, PAX8, YJU2, CASP3, SMNDC1, DLAT, ADAMTS2, JMJD6, CYB5B, DPH2, CAPN3, IARS2, CASP10, BRAP, ANPEP,
ARPP19, AGBL2, CYP3A43, MAP2K5, WDR83OS, CCL18, ESRRA, ENO1, DDR2, FGF20, DUS1L, CD6, GNG11, CTTN, EEF1D, CNOT4, CHD9, CA12, FKBPL, DUSP3, ATP6V1D, PLCB3, GFPT1, DHRS12, CAPN1,
CDK1, CMKLR1, SLC35F6, RETREG2, CASP2, ARID5B, CCDC93, ARHGAP28, SUGCT, NUP93, TMCO1, MAMLD1, RAB3A, ATXN7L1, IPO13, MAST2, BABAM2, CAPZB, IFNA2, SATB1, NGRN, KIFBP, PHKG2, DHRS2, TSPAN3,
ARRB2, AURKA, CREBBP, RECK, ASMT, KAT6A, SESN1, ZNF862, CNTN2, COQ8A, GATA3, COL1A1, MBNL1, LBR, ASH1L, CASKIN2, AZI2, DNAH3, CLDN18
